Organism: Homo sapiens
Source: Enrichr library LINCS L1000 Chem Pert
Set type: genes differentially expressed after treatment with a drug or compound
Resource: https://clue.io/

Up-regulated or higher (32):
TXNIP, IGHM, ECM1, LGALS3BP, OPTN, C7, NDRG1, OAT, CXCL13, ENPP2, IGKV1-5, IL13RA2, CEBPA, MT1F, COL1A2, EGFL6, GALNT12, SPAG4, XIST, HLA-B, TSPAN13, SLC26A2, PFKL, IGL, DNAJC12,
RPIA, ITM2C, BCHE, IGKC, CDH1, POSTN, TFAP2A

Down-regulated or lower (29):
ALOX5 ANXA1 ANXA3 CCN2 CST1 DUSP6 FN1 FOSL1 FST FZD2 FZD7 GADD45A IER3 KRT23 MET NRIP1 PEG10 RAI14 RAPGEF2 SLC1A1 SOX11 SOX9 TAGLN TGFBI TMSB15A
TNC TNFSF10 UTP14A ZSCAN18

Gene set: LJP006 BT20 3H-NVP-TAE684-3.33
